Organism: Homo sapiens
Source: Enrichr library LINCS L1000 Chem Pert
Set type: genes differentially expressed after treatment with a drug or compound
Resource: https://clue.io/

Up-regulated or higher (23):
HOXB2 USP7 FABP4 SFRP1 SLPI TFAP2A EMX2 FDFT1 SULT1A1 GSDME NFE2L2 KRT18 GLDC POLG2 PPL DHRS7 XIST SHC1 SOCS5 PAX8 PIK3R1 MAMLD1 PLCB1

Down-regulated or lower (86):
- EDN1 (endothelin 1)
- ITGAV (integrin subunit alpha V)
- IER3 (immediate early response 3)
- RGS5 (regulator of G protein signaling 5)
- CA12 (carbonic anhydrase 12)
- MMP2 (matrix metallopeptidase 2)
- ZBTB18 (zinc finger and BTB domain containing 18)
- HOPX (HOP homeobox)
- TPM1 (tropomyosin 1)
- DPYSL3 (dihydropyrimidinase like 3)
- COL1A2 (collagen type I alpha 2 chain)
- P4HA2 (prolyl 4-hydroxylase subunit alpha 2)
- PTGER4 (prostaglandin E receptor 4)
- ATP1B1 (ATPase Na+/K+ transporting subunit beta 1)
- BHLHE40 (basic helix-loop-helix family member e40)
- HBEGF (heparin binding EGF like growth factor)
- SRD5A1 (steroid 5 alpha-reductase 1)
- ADA2 (adenosine deaminase 2)
- LMCD1 (LIM and cysteine rich domains 1)
- TMEM176B (transmembrane protein 176B)
- SLC12A2 (solute carrier family 12 member 2)
- JAG1 (jagged canonical Notch ligand 1)
- COL3A1 (collagen type III alpha 1 chain)
- ADGRG1 (adhesion G protein-coupled receptor G1)
- DCN (decorin)
- GADD45B (growth arrest and DNA damage inducible beta)
- TSPAN13 (tetraspanin 13)
- ACKR3 (atypical chemokine receptor 3)
- SERPINE1 (serpin family E member 1)
- CCN2 (cellular communication network factor 2)
- FUCA1 (alpha-L-fucosidase 1)
- ZNF423 (zinc finger protein 423)
- RNASE1 (ribonuclease A family member 1, pancreatic)
- CD24 (CD24 molecule)
- COL5A1 (collagen type V alpha 1 chain)
- FLRT2 (fibronectin leucine rich transmembrane protein 2)
- BZW2 (basic leucine zipper and W2 domains 2)
- CDC42BPA (CDC42 binding protein kinase alpha)
- EIF4G1 (eukaryotic translation initiation factor 4 gamma 1)
- EPB41L3 (erythrocyte membrane protein band 4.1 like 3)
- JMJD6 (jumonji domain containing 6, arginine demethylase and lysine hydroxylase)
- PRKCH (protein kinase C eta)
- CCL19 (C-C motif chemokine ligand 19)
- DEPP1 (DEPP autophagy regulator 1)
- CCL5 (C-C motif chemokine ligand 5)
- GATA6 (GATA binding protein 6)
- HES1 (hes family bHLH transcription factor 1)
- CXCL9 (C-X-C motif chemokine ligand 9)
- PECAM1 (platelet and endothelial cell adhesion molecule 1)
- MB (myoglobin)
- CMAHP (cytidine monophospho-N-acetylneuraminic acid hydroxylase, pseudogene)
- PLN (phospholamban)
- ZNF589 (zinc finger protein 589)
- SPARC (secreted protein acidic and cysteine rich)
- HMGCS1 (3-hydroxy-3-methylglutaryl-CoA synthase 1)
- MMP9 (matrix metallopeptidase 9)
- PPP1R3C (protein phosphatase 1 regulatory subunit 3C)
- SLC16A3 (solute carrier family 16 member 3)
- PACSIN2 (protein kinase C and casein kinase substrate in neurons 2)
- IGL (immunoglobulin lambda locus)
- EPHA3 (EPH receptor A3)
- TUBA4A (tubulin alpha 4a)
- CCDC92 (coiled-coil domain containing 92)
- LUM (lumican)
- DNAJB6 (DnaJ heat shock protein family (Hsp40) member B6)
- AQP1 (aquaporin 1 (Colton blood group))
- VWA1 (von Willebrand factor A domain containing 1)
- IL32 (interleukin 32)
- DACT1 (dishevelled binding antagonist of beta catenin 1)
- IFI27 (interferon alpha inducible protein 27)
- ACTC1 (actin alpha cardiac muscle 1)
- EPHB2 (EPH receptor B2)
- CYTH1 (cytohesin 1)
- COL4A3 (collagen type IV alpha 3 chain)
- IPO13 (importin 13)
- MEIS2 (Meis homeobox 2)
- TTN (titin)
- FILIP1L (filamin A interacting protein 1 like)
- TMEM176A (transmembrane protein 176A)
- TNS1 (tensin 1)
- BGN (biglycan)
- FBN1 (fibrillin 1)
- POU2AF1 (POU class 2 homeobox associating factor 1)
- CKM (creatine kinase, M-type)
- IGFBP3 (insulin like growth factor binding protein 3)
- SPAG4 (sperm associated antigen 4)

Gene list: LJP007 HA1E 24H-SB-525334-3.33
